CPC006 PC3 24H-(-)-gallocatechin gallate-88.8
Homo sapiens, Enrichr library LINCS L1000 Chem Pert

Set type: genes differentially expressed after treatment with a drug or compound
Resource: https://clue.io/

Up-regulated or higher (49):
- POLR2I (RNA polymerase II subunit I)
- ASMTL (acetylserotonin O-methyltransferase like)
- YME1L1 (YME1 like 1 ATPase)
- TRPM3 (transient receptor potential cation channel subfamily M member 3)
- FUT1 (fucosyltransferase 1 (H blood group))
- RREB1 (ras responsive element binding protein 1)
- ASB4 (ankyrin repeat and SOCS box containing 4)
- PLCE1 (phospholipase C epsilon 1)
- PDGFRA (platelet derived growth factor receptor alpha)
- IGF1R (insulin like growth factor 1 receptor)
- ALG12 (ALG12 alpha-1,6-mannosyltransferase)
- LOC440434
- APEH (acylaminoacyl-peptide hydrolase)
- MARS1 (methionyl-tRNA synthetase 1)
- TAFAZZIN (tafazzin, phospholipid-lysophospholipid transacylase)
- SNHG20 (small nucleolar RNA host gene 20)
- FLJ42627 (uncharacterized LOC645644)
- ARID4B (AT-rich interaction domain 4B)
- SOS2 (SOS Ras/Rho guanine nucleotide exchange factor 2)
- MYO1F (myosin IF)
- CHAC1 (ChaC glutathione specific gamma-glutamylcyclotransferase 1)
- NCR1 (natural cytotoxicity triggering receptor 1)
- PTN (pleiotrophin)
- ADH5 (alcohol dehydrogenase 5 (class III), chi polypeptide)
- GRN (granulin precursor)
- TBC1D1 (TBC1 domain family member 1)
- CCND1 (cyclin D1)
- AZGP1P1 (AZGP1 pseudogene 1)
- EI24 (EI24 autophagy associated transmembrane protein)
- NR4A3 (nuclear receptor subfamily 4 group A member 3)
- GCLC (glutamate-cysteine ligase catalytic subunit)
- WASHC3 (WASH complex subunit 3)
- CEP170 (centrosomal protein 170)
- CCND2 (cyclin D2)
- MLEC (malectin)
- PPP1R14B (protein phosphatase 1 regulatory inhibitor subunit 14B)
- AASS (aminoadipate-semialdehyde synthase)
- NPRL3 (NPR3 like, GATOR1 complex subunit)
- CXCR4 (C-X-C motif chemokine receptor 4)
- INTS9 (integrator complex subunit 9)
- STK39 (serine/threonine kinase 39)
- MVB12B (multivesicular body subunit 12B)
- CPD (carboxypeptidase D)
- HNRNPH2 (heterogeneous nuclear ribonucleoprotein H2)
- AKT3 (AKT serine/threonine kinase 3)
- IGHM (immunoglobulin heavy constant mu)
- IFT122 (intraflagellar transport 122)
- CTSE (cathepsin E)
- LONP2 (lon peptidase 2, peroxisomal)

Down-regulated or lower (7):
- NXT1 (nuclear transport factor 2 like export factor 1)
- KNOP1 (lysine rich nucleolar protein 1)
- B4GALT7 (beta-1,4-galactosyltransferase 7)
- MIF (macrophage migration inhibitory factor)
- WDR26 (WD repeat domain 26)
- DNPH1 (2'-deoxynucleoside 5'-phosphate N-hydrolase 1)
- ZNF287 (zinc finger protein 287)
